Organism: Homo sapiens
Source: Enrichr library LINCS L1000 Chem Pert
Set type: genes differentially expressed after treatment with a drug or compound
Resource: https://clue.io/

Up-regulated or higher (75):
- BCKDK (branched chain keto acid dehydrogenase kinase)
- AHR (aryl hydrocarbon receptor)
- ATP7A (ATPase copper transporting alpha)
- CD7 (CD7 molecule)
- ADAM28 (ADAM metallopeptidase domain 28)
- FOXD2 (forkhead box D2)
- CALY (calcyon neuron specific vesicular protein)
- CNOT4 (CCR4-NOT transcription complex subunit 4)
- WWC2 (WW and C2 domain containing 2)
- CNMD (chondromodulin)
- CYP2E1 (cytochrome P450 family 2 subfamily E member 1)
- HBB (hemoglobin subunit beta)
- SGF29 (SAGA complex associated factor 29)
- LAMB4 (laminin subunit beta 4)
- AURKA (aurora kinase A)
- ATP11B (ATPase phospholipid transporting 11B (putative))
- REEP4 (receptor accessory protein 4)
- IPO9 (importin 9)
- BZW1 (basic leucine zipper and W2 domains 1)
- TCERG1 (transcription elongation regulator 1)
- CLOCK (clock circadian regulator)
- DECR2 (2,4-dienoyl-CoA reductase 2)
- CDK8 (cyclin dependent kinase 8)
- KIF2C (kinesin family member 2C)
- DTNB (dystrobrevin beta)
- KNL1 (kinetochore scaffold 1)
- CDC45 (cell division cycle 45)
- CHAC1 (ChaC glutathione specific gamma-glutamylcyclotransferase 1)
- CCR9 (C-C motif chemokine receptor 9)
- GNAT1 (G protein subunit alpha transducin 1)
- BTF3P11 (basic transcription factor 3 pseudogene 11)
- APEH (acylaminoacyl-peptide hydrolase)
- NRG1 (neuregulin 1)
- CLDN15 (claudin 15)
- ALDH7A1 (aldehyde dehydrogenase 7 family member A1)
- P2RY14 (purinergic receptor P2Y14)
- CCND1 (cyclin D1)
- NOSIP (nitric oxide synthase interacting protein)
- PPP1R14B (protein phosphatase 1 regulatory inhibitor subunit 14B)
- CUL4B (cullin 4B)
- IGFBP2 (insulin like growth factor binding protein 2)
- ARPP19 (cAMP regulated phosphoprotein 19)
- IGFBP1 (insulin like growth factor binding protein 1)
- NPEPL1 (aminopeptidase like 1)
- CDC14A (cell division cycle 14A)
- ATP5F1D (ATP synthase F1 subunit delta)
- RREB1 (ras responsive element binding protein 1)
- HEMK1 (HemK methyltransferase 1, mitochondrial release factors N(5)-glutamine)
- HBS1L (HBS1 like translational GTPase)
- PPID (peptidylprolyl isomerase D)
- CALHM2 (calcium homeostasis modulator family member 2)
- EPB41L1 (erythrocyte membrane protein band 4.1 like 1)
- RNF19A (ring finger protein 19A, RBR E3 ubiquitin protein ligase)
- TALDO1 (transaldolase 1)
- ANKRA2 (ankyrin repeat family A member 2)
- CD55 (CD55 molecule (Cromer blood group))
- LDAH (lipid droplet associated hydrolase)
- WASHC3 (WASH complex subunit 3)
- WSB2 (WD repeat and SOCS box containing 2)
- AKT1 (AKT serine/threonine kinase 1)
- ASIC2 (acid sensing ion channel subunit 2)
- CASP6 (caspase 6)
- IL13RA1 (interleukin 13 receptor subunit alpha 1)
- CDKN2D (cyclin dependent kinase inhibitor 2D)
- NOS3 (nitric oxide synthase 3)
- GUF1 (GTP binding elongation factor GUF1)
- AMIGO2 (adhesion molecule with Ig like domain 2)
- ARMC1 (armadillo repeat containing 1)
- WNT7A (Wnt family member 7A)
- ALDH6A1 (aldehyde dehydrogenase 6 family member A1)
- ITGB3BP (integrin subunit beta 3 binding protein)
- VAV3 (vav guanine nucleotide exchange factor 3)
- DHRS12 (dehydrogenase/reductase 12)
- TANC2 (tetratricopeptide repeat, ankyrin repeat and coiled-coil containing 2)
- RPA1 (replication protein A1)

Down-regulated or lower (18):
- ABCB6 (ATP binding cassette subfamily B member 6 (LAN blood group))
- CBFA2T2 (CBFA2/RUNX1 partner transcriptional co-repressor 2)
- ADA (adenosine deaminase)
- APOE (apolipoprotein E)
- ESR1 (estrogen receptor 1)
- ALPG (alkaline phosphatase, germ cell)
- DDX17 (DEAD-box helicase 17)
- IMPG1 (interphotoreceptor matrix proteoglycan 1)
- FXYD5 (FXYD domain containing ion transport regulator 5)
- CDC14B (cell division cycle 14B)
- KSR1 (kinase suppressor of ras 1)
- ZNF862 (zinc finger protein 862)
- CDC42BPA (CDC42 binding protein kinase alpha)
- RRP1B (ribosomal RNA processing 1B)
- TMEM131L (transmembrane 131 like)
- HMBS (hydroxymethylbilane synthase)
- PSMB10 (proteasome 20S subunit beta 10)
- CDH4 (cadherin 4)

Gene list: CPC019 A375 6H-BRD-K69159985-10.0
